Apalutamide_CHP-212
Homo sapiens, Harmonizome dataset Tahoe Therapeutics Tahoe 100M Perturbation Atlas

Apalutamide perturbation in CHP-212 cell line (Tahoe Therapeutics)

Set type: drug perturbation
Association: gene-drug perturbation associations by differential expression of gene following drug perturbation
Measurement: gene expression by RNA-seq

Increased expression (100):
DST, CDH10, DPH6, AKAP12, GULP1, GBE1, PLCB1, SCN9A, MEIS2, NRIP1, SOS1, ITPRID2, LRBA, LGR5, TLE4, SPTBN1, NFAT5, ANGPT1, VMP1, FNDC3B, NCAM2, SYT1, CD36, TMTC2, SMYD3,
PHF3, PTEN, LINGO2, BCAS3, ZFC3H1, CD55, ZBTB20, HELZ, AUTS2, ADARB1, MAP3K1, YEATS2, FAM13A, UNC5C, RBMS1, ANTXR1, EPHA3, ADGRG6, CTNNB1, PRKD1, MBNL2, ENPP2, NBEA, PCBP3, PTPRE,
PELI1, CACNB2, TRIO, EEF1A1, PLPP1, RNF213, NREP, AHR, IMMP2L, ATRNL1, RUNX1T1, KDM4C, PRSS12, XRN1, MPP2, NAMPT, SLC35F5, LAMC1, NEK7, MAP1B, FLT1, XPO1, KCNMA1, CHD9, RUNX1,
GLI3, PPFIBP1, WDFY3, CEMIP2, GHR, PBX1, UBR5, AGAP1, CDK19, TOX, NFE2L1, PRRC2B, SNX13, LIMCH1, AMOTL1, NCOR2, MYO9A, MTUS1, UTY, DHX15, FAT4, FMN1, PSD3, EFNA5, HERC4

Decreased expression (100):
- GAPDH (glyceraldehyde-3-phosphate dehydrogenase)
- IGF2 (insulin like growth factor 2)
- PTMA (prothymosin alpha)
- VIM (vimentin)
- DDX1 (DEAD-box helicase 1)
- RPL23 (ribosomal protein L23)
- RPS6 (ribosomal protein S6)
- RPL35A (ribosomal protein L35a)
- RPL19 (ribosomal protein L19)
- ACTG1 (actin gamma 1)
- TPT1 (tumor protein, translationally-controlled 1)
- COL1A1 (collagen type I alpha 1 chain)
- RPLP1 (ribosomal protein lateral stalk subunit P1)
- RPS24 (ribosomal protein S24)
- TMSB10 (thymosin beta 10)
- RPL37A (ribosomal protein L37a)
- NUCKS1 (nuclear casein kinase and cyclin dependent kinase substrate 1)
- RPL26 (ribosomal protein L26)
- CRH (corticotropin releasing hormone)
- RPL34 (ribosomal protein L34)
- RPS12 (ribosomal protein S12)
- HSP90AA1 (heat shock protein 90 alpha family class A member 1)
- EIF1 (eukaryotic translation initiation factor 1)
- RPS8 (ribosomal protein S8)
- RPS19 (ribosomal protein S19)
- RPL38 (ribosomal protein L38)
- RPS3 (ribosomal protein S3)
- FTL (ferritin light chain)
- B2M (beta-2-microglobulin)
- EXT1 (exostosin glycosyltransferase 1)
- RPL32 (ribosomal protein L32)
- GNAS (GNAS complex locus)
- RPL12 (ribosomal protein L12)
- RPL31 (ribosomal protein L31)
- S100A9 (S100 calcium binding protein A9)
- RPS25 (ribosomal protein S25)
- TOMM20 (translocase of outer mitochondrial membrane 20)
- RPS14 (ribosomal protein S14)
- RPL36 (ribosomal protein L36)
- RPLP0 (ribosomal protein lateral stalk subunit P0)
- HSP90B1 (heat shock protein 90 beta family member 1)
- RPL37 (ribosomal protein L37)
- RPS17 (ribosomal protein S17)
- RPL7A (ribosomal protein L7a)
- RPS23 (ribosomal protein S23)
- RPS27A (ribosomal protein S27a)
- IER3 (immediate early response 3)
- RPS27 (ribosomal protein S27)
- RPS16 (ribosomal protein S16)
- VCL (vinculin)
- PKM (pyruvate kinase M1/2)
- RPS11 (ribosomal protein S11)
- RPS21 (ribosomal protein S21)
- VDAC1 (voltage dependent anion channel 1)
- HSP90AB1 (heat shock protein 90 alpha family class B member 1)
- NALF1 (NALCN channel auxiliary factor 1)
- RPS29 (ribosomal protein S29)
- RPL9 (ribosomal protein L9)
- COL3A1 (collagen type III alpha 1 chain)
- DCAF7 (DDB1 and CUL4 associated factor 7)
- RPL11 (ribosomal protein L11)
- RPS13 (ribosomal protein S13)
- S100A6 (S100 calcium binding protein A6)
- H3-3B (H3.3 histone B)
- LMNA (lamin A/C)
- RPL30 (ribosomal protein L30)
- SOX4 (SRY-box transcription factor 4)
- RPLP2 (ribosomal protein lateral stalk subunit P2)
- RACK1 (receptor for activated C kinase 1)
- RPL27 (ribosomal protein L27)
- KPNB1 (karyopherin subunit beta 1)
- SPARC (secreted protein acidic and cysteine rich)
- NAP1L1 (nucleosome assembly protein 1 like 1)
- RSL1D1 (ribosomal L1 domain containing 1)
- RPS5 (ribosomal protein S5)
- CCND1 (cyclin D1)
- RPL18 (ribosomal protein L18)
- RPL35 (ribosomal protein L35)
- RPL8 (ribosomal protein L8)
- RPL28 (ribosomal protein L28)
- EGR1 (early growth response 1)
- MARCKS (myristoylated alanine rich protein kinase C substrate)
- SLC38A2 (solute carrier family 38 member 2)
- KHDRBS1 (KH RNA binding domain containing, signal transduction associated 1)
- RAB7A (RAB7A, member RAS oncogene family)
- CBX3 (chromobox 3)
- SCD (stearoyl-CoA desaturase)
- TBX2 (T-box transcription factor 2)
- STC1 (stanniocalcin 1)
- RPL5 (ribosomal protein L5)
- RPL7 (ribosomal protein L7)
- UQCRB (ubiquinol-cytochrome c reductase binding protein)
- ARID4B (AT-rich interaction domain 4B)
- HILPDA (hypoxia inducible lipid droplet associated)
- PACS1 (phosphofurin acidic cluster sorting protein 1)
- THSD4 (thrombospondin type 1 domain containing 4)
- TPI1 (triosephosphate isomerase 1)
- RPL13A (ribosomal protein L13a)
- TOP2A (DNA topoisomerase II alpha)
- RAD21 (RAD21 cohesin complex component)
